Organism: Homo sapiens
Source: Enrichr library RNAseq Automatic GEO Signatures Human
Set type: genes differentially expressed between conditions of a GEO RNA-seq study

Up-regulated or higher (250):
PIK3CA, WNT5B, BAX, RP11-766F14.2, ITGA7, CD22, MYH14, EIF3H, HSD11B1, GPNMB, PRSS12, USP40, NAPA, ZNF532, ZNF826P, SYNE3, FGF2, ROBO4, CWC22, PTH1R, PBX4, PIK3CD, TAF2, ATP6V1C1, AP000295.9,
PLCB1, SH3RF3, MITF, PIEZO2, CORO2A, CPA5, MRPL9, ETV1, PPT1, C10orf90, H4C14, PRRX1, UQCC4, RNF43, EMILIN2, ADRA1B, ADGRD1, RP11-805F19.4, NIBAN1, FAHD1, RP11-110J1.2, AIFM2, SLC14A1, RAC2, PAK3,
PRKCE, TMEM119, ANXA10, PRR16, RAB29, CEP20, POSTN, BRIX1, CCDC3, SUSD1, SYNC, TMEM100, TRPA1, LAMB4, PSG9, APCDD1L, IGFBP5, HMGN2P6, MLF1, KLHDC7A, PDLIM1, CPSF1P1, RAB3B, RBM48, SLC4A1AP,
GEM, MYRF, TENT5B, NCAM1, SLC1A3, DND1P1, TSPAN2, CETP, VPS50, ARHGEF28, CX3CL1, DNAI3, PGRMC1, SMIM10, GLRB, CAPG, MED27, NT5E, MRAS, AZGP1, RP5-850E9.3, IGF2BP2, PKP2, IGFBP2, TGFBR2,
IGFN1, PPP4R3B, STEAP1, MCAM, HS3ST3A1, SBSN, PCOLCE2, JRK, BASP1, ADAMTS1, POLE4, IL20RB, NXN, PIPOX, PCDHGB3, CLGN, GPR158, SOD3, ACSL4, IQGAP2, KCTD4, ABT1, AC010547.9, CALB2, ASB5,
IL31RA, MARCHF8, THY1, DIRC3, GPR85, ANKRD13C, NAGPA, F3, WDR17, CDR1, DHCR24, ATP6V1B2, RP11-480I12.9, LRMDA, WRNIP1, MED24, BEX1, SCN3A, CDK5RAP2, UBE2F-SCLY, PDE2A, DUSP15, ARC, MISO1, AC112198.1,
ABI3BP, ESYT3, TLN2, FGF18, SIGLEC15, ALAS1, FOXF2, DOCK4, TMCC2, RAB27B, ISY1, SUPV3L1, VIRMA, ESPNL, PRPSAP2, MED6, EID2, SNAPC1, LIFR, CREB3L1, PTPN21, ANKRD29, C8orf88, CPSF1, GBP5,
CCDC43, CLIC2, HS3ST1, RALGPS2, FZD6, EVI2B, ELMO1, CCDC169, MOCS1, SCN9A, RRN3P1, MPP2, ZNF716, PRPF18, FZD2, PCDHB18P, GAPDHP62, CH17-264B6.4, NDUFAF3, ARMC8, TFAP2C, ZFAND4, GPRASP3, GATB, WASHC2C,
STAT6, QPRT, HEXB, CYP1A1, TRABD2A, AVPR2, RGS4, VAC14, SYTL2, CPEB1, GTF2H2B, DHRS2, LPAR1, CC2D2A, ARMCX7P, SLC1A1, COPS8, FAR2P1, ATG14, AC073621.2, JAM2, IKBKGP1, PPM1H, UBXN11, HMOX1,
ERCC2, RBPJ, FHIP1A, AC007326.1, SYPL2, LRRC1, IDH3B, NPB, PAX8, ZNF385D, POLR1F, S100A4, TAMALIN, ZNF830, MCOLN2, HSD17B2, TPH2, MRPL16, TIAM2, OGFRL1, SCG5, MAP1A, ZDHHC2, GPAA1, TMT1B

Down-regulated or lower (250):
A2M, ABCA1, ABLIM1, AC013264.1, ACE, ADA, ADAM23, ADAMTS15, ADAMTS2, ADAMTS9, ADAP1, ADD2, ADGRL2, AFF3, ALDH1A3, ALDH2, ALDH5A1, ANKRD34C, ANKRD44, ANPEP, ARFGEF3, ARHGAP20, ARL10, ATP10A, ATP13A2,
ATP8A1, BACE2, BAIAP2L1, BAMBI, BCL7A, BHLHE41, BMF, BMP2, BOK, BSN, C1orf21, CADM1, CADPS2, CARMIL1, CAV2, CBR1, CCDC152, CD33, CDH6, CELF3, CES1, CFH, CHD7, CHI3L2, CHRM3,
CLDN11, CLSTN2, COL1A2, COL4A5, COL4A6, COL6A1, CP, CPLX1, CPQ, CPT1C, CRACR2B, CSGALNACT1, CTTNBP2, CYP26B1, CYP27C1, DACT1, DDX3Y, DHRSX, DLGAP3, DNAJC15, DSTN, DUSP23, EBP, EDARADD, EFEMP1,
ELFN1, ELOVL4, EN1, EPHA5, ETV7, EVA1C, EVC2, F2RL1, FAHD2B, FAM110B, FAM131B, FBLN5, FBN2, FBXL7, FGD4, FGF13, FLRT2, FLRT3, FMOD, FN1, FOXA1, FRAS1, FRMD4B, FRMD5, FUCA1,
GABRA3, GATA3, GNAO1, GPC4, GPC6, GPRC5B, GREB1L, HECW2, HMCN1, HOXA3, HOXB6, HOXD10, HPGD, HS6ST3, ID4, IGF2, IGSF1, IL7, INHBB, INPP4B, INS, ITGA10, ITPR2, JPH1, KCND3,
KCNK1, KDM5D, KIF26A, KIF26B, KLHL4, LARGE1, LBH, LGR4, LMF1, LONRF2, LOX, LRIG3, LRRC17, LUM, MAGEA3, MAN1A1, MDGA1, MEIS2, MGP, MLC1, MMP16, MMP24, MSI2, MX2, MYEF2,
MYO1D, NCAM2, NLGN4Y, NOG, NOTCH3, NRCAM, NRN1, NRP1, NTRK3, OAS1, OPLAH, P2RY6, PAPPA, PARP8, PBX1, PCDHB6, PCDHGC3, PCSK2, PCSK6, PDE7B, PDZD2, PGBD5, PHACTR2, PITX2, PLPP7,
PPM1L, PPP2R2C, PRDM6, PRDX2, PREX2, PRKAR2B, PRKY, PRUNE2, PTCHD1, PTGS2, PTN, PTPN18, RGPD6, RIMS1, RIPK4, RNF150, RP11-162P23.2, RPL39L, RPS4Y1, RPSA2, RSAD2, RTN1, RTP4, SCUBE3, SDC2,
SDK1, SELL, SETBP1, SFMBT2, SHC2, SHROOM4, SLC15A3, SLC37A1, SLC4A11, SLC4A4, SLCO3A1, SMAD1, SMAD9, SMO, SNCAIP, SOCS2, SOST, SPP1, ST6GAL1, STMN3, SYBU, SYNDIG1, SYNM, SYT1, TANC2,
TBC1D4, TENM3, TESPA1, TGFB1, TMEM132B, TMEM200C, TMTC2, TNFSF13B, TNIK, TPD52, TSPAN13, TSPAN33, TTC28, TXLNGY, UNC5A, USP9Y, UTY, VIPR2, VIT, ZBTB7C, ZFPM2, ZFY, ZNF423, ZSCAN12P1, ZSWIM5

Gene list: Identification Sin3B Regulated Quiescence GSE121857 2
Study: GSE121857
